Cell-essential genes in COV644
Homo sapiens, BioGRID ORCS

To identify gene hits at an FDR < 0.05, ORCS estimated FDRs for the CERES Avana dataset using customized gold-standard positive and negative sets of genes. The custom positive set included genes essential in at least 90% of cell lines in both the CERES Avana dataset (PMID:29083409) and the 10 lines included in Bertomeu et al. (PMID:29038160). The custom negative set included genes essential in zero cell lines from one of the two datasets and in <=10% of the other dataset.

Cells: COV644 (Cancer Cell Line)
Setup: Timecourse, 21 Days
Phenotype: cell proliferation
Library: Avana (CRISPRn, knockout, Cas9)
Format: Pool, negative selection
Genes scored: 17670
Analysis: CERES
Hit criterion: Score.2 (FDR) < 0.05
Study: Meyers RM (2017), PMID 29083409

Hits (1544):
SMU1, RAN, SNRPD1, PSMA6, PSMD7, PSMB3, SNRPF, PSMB5, SNRPB, ATP6V1B2, POLR2L, RPS20, UBL5, ANKLE2, PSMA1, POLR2E, KPNB1, RUVBL1, RRM2, PSMA3, MED30, EIF2S1, CCT3, VCP, CDC45,
RRM1, NUDT21, POLR2A, RPL23, CHEK1, WEE1, PHF5A, PSMD14, SNRPA1, TXNL4A, SARS1, RACK1, INTS11, PCNA, SNRNP200, PSMB6, MASTL, HNRNPK, SF3A1, COPG1, SRSF3, THAP1, BUB3, PUF60, ATP6V0C,
DNAJC17, PABPN1, SF3B3, CDK1, ANAPC11, RPL11, RPS29, LRR1, RPA1, PAFAH1B1, SF3B5, ATP6V1F, LSM2, SPC24, POLR3A, SNU13, PRPF8, RPS6, GRB2, RPS13, POLE, COPB1, ALG11, RPL4, ECD,
POLR1A, PRPF31, HNRNPC, YJU2, RBM22, GINS2, SRP54, ETF1, RPL37, PDRG1, SFPQ, TRAPPC3, PRPF38A, PSMB4, SNRPE, SS18L2, EIF4A1, NUTF2, DONSON, POLE2, U2AF1, NEDD8, PRPF19, FAU, COPB2,
ERH, CNIH4, RPLP2, EIF3A, EIF5, RPL27, KIF11, DTL, MTBP, BRF2, CDC27, SNRPD2, CHAF1B, CHMP6, TRAPPC8, SEC13, PRELID1, NEDD1, YKT6, SF1, SSU72, AARS1, CDC123, NSF, RPL12,
PSMA2, CDC23, RPS15A, SUPT6H, RPL7, PSMA5, EIF3I, RPL7A, PRIM1, CDC16, SRSF2, POLR2J, PSMA4, WNK1, CLTC, EEF2, RPL3, NARS1, YARS1, SF3B4, TBC1D3C, ANAPC2, RPS11, SNRPG, GPN1,
ATP1A1, INTS9, POLR2C, LUC7L3, DUT, RPL17, RNGTT, DHDDS, DHX15, CDC5L, CHAF1A, HAUS1, XAB2, NUP93, CIAO3, RPL18A, U2AF2, RPL18, IK, RPS24, TUT1, RPL9, EIF3E, CCT4, POLR2B,
CENPN, ZMAT2, TRAPPC11, ESPL1, SCFD1, PLK1, ATP6V1A, EIF3G, EIF4A3, PRPF6, BUB1B, GSPT1, RPL10A, GINS1, DYNC1H1, SYS1, ATP6V1E1, INTS6, SAP30BP, TIMELESS, PSMA7, XPO1, LSM8, SDE2, SNW1,
PPWD1, ATP6V1G1, MED11, ISCU, KARS1, RPS17, RPS19, RPL19, COPA, WDR43, FBL, CPSF1, TUBGCP2, RPLP0, RCC1, RPL32, CNOT3, HARS1, RUVBL2, RPS9, SF3A2, SEC61A1, HSPA9, CENPK, DBR1,
NAPA, PSMB7, SRSF7, PSMB2, CTCF, ACTB, DHX37, WDR1, CENPW, ANAPC4, HSPA5, DDB1, RPS16, CDC20, FARSB, EIF3CL, POLR2I, CDC6, WDR82, RPA2, DTYMK, RPL35, CDCA8, ABCE1, RBM25,
CLNS1A, UBTF, RPS18, DDX49, TSPYL5, RPS28, RAD21, ESS2, NUP85, DYNLRB1, CSE1L, RBM8A, WBP11, RPS23, NUS1, UFD1, GTF2B, FOXD4, NFS1, RPL14, CWC22, RPL8, NUP205, POLR1C, PSMD3,
ELL, POLR2D, SBNO1, CRNKL1, CDT1, DHX8, LTO1, SLC39A7, TUBB, DAD1, RPS3, TCP1, HINFP, PSMD11, CTDP1, EIF3D, ISY1, RPS8, EFTUD2, COPZ1, RABGGTA, MTREX, RPL5, VPS28, SLU7,
CHMP2A, RPS14, MAK16, TBC1D3H, CDK7, DNAJC9, PSMC3, ZNF830, THOC7, TNPO3, GBF1, CLP1, CHD4, RSL24D1, CKAP5, BANF1, SF3A3, ARIH1, EIF3M, UTP15, POLR2K, NHLRC2, ATP6V0B, RBM39, HAUS5,
MED22, GPN2, ALDOA, PFDN2, GEMIN5, SNRNP27, NACA, PI4KA, RPL31, CDC7, UTP4, SNRPC, KIN, LSM7, MYC, SON, NUP133, RAE1, ARL2, MED8, GPN3, PRELID3B, RBM14, PPP1R12A, MAT2A,
IARS1, PSMC5, TXN, RPL15, CARS1, NOP58, WDR7, NUF2, POLR2F, SRSF1, POLD3, NCBP2, ZNF207, PSMC6, NRDE2, TOP2A, LSM6, ATP2A2, SF3B1, PCBP2, YRDC, RBBP8, BUD31, SPC25, VPS25,
KRABD5, RPL23A, BRF1, CCNA2, POLR3F, CAPZB, RNPC3, WDR55, RPL27A, TRAPPC4, MFAP1, SUPT16H, TSR1, THOC5, STX5, PMPCA, RPS25, NCAPG, TRNT1, AURKB, NCBP1, XRCC6, SUPT5H, TAF7, SGO1,
EIF1AD, EIF2B3, ALG2, MMS22L, SENP6, DDX41, PREB, ST20-MTHFS, RPS2, TRAPPC1, EIF2B2, RPAP1, RPA3, WDR75, COPS5, RAB6A, PRPF38B, RPS12, RPL36, RPLP1, SAP18, SMN2, UPF1, SART3, POLR1B,
INTS5, QARS1, PPARGC1B, RPL13, PWP2, PPP1R10, CPSF2, JAZF1, RPS27A, MIS18A, PRC1, ARCN1, AHCTF1, LSM3, VIRMA, TAF5, AQR, EXOSC6, LSM4, SNRNP70, CFLAR, NIP7, PCBP1, USP5, POLR2G,
SRP68, STX18, TSG101, UBR4, PSMD6, SSRP1, PSMC1, IMP3, EXOSC8, CDK9, FAM25G, MARS1, RPAIN, RPS15, NPLOC4, TPX2, RFC3, AURKA, PSMD1, TRAPPC5, PSMD4, FCF1, POLR3H, LONP1, TINF2,
MTOR, ARGLU1, RPS3A, RPL24, THOC3, SMC2, TBCC, EIF3F, SNAPC1, RRP12, BIRC5, SYF2, SRP14, POLR3B, BMS1, PRPF4, SNRPD3, TBCD, PMF1, GINS3, MVK, PES1, NOP56, RPN1, TONSL,
ACTL6A, TTC1, HAUS6, RBMXL1, PRMT1, TUBG1, MDN1, UBC, BYSL, MCM2, MED6, EXOSC4, DDX54, POLD1, USP36, VPS13D, CACTIN, DDX10, RPS21, SNAPC5, PDCD2, TANGO6, CPSF4, SNRNP35, MAD2L1,
PKMYT1, COPS6, BANP, SART1, PSMD2, CFAP298, CENPT, IMP4, RFC2, TFRC, NRF1, NUCB1, GJA3, TTC27, PTPN23, TRMT112, NOL10, UQCRH, NFYB, PCF11, SOD1, RANGAP1, DPAGT1, UTP20, SMARCB1,
RPL37A, HAMP, SNAPC4, NDC80, WDR70, PPP1R8, GNL2, TCOF1, GAPDH, BORA, SYMPK, VARS1, POLA2, PPIL4, NIFK, MED7, CDC37, NVL, VPS41, COPS3, ZNF559, ALDH18A1, CCND1, PRPF3, RPS5,
EIF3B, EIF2B4, DDX42, NELFB, SNAPC2, EXOSC2, HMGCS1, CCT6A, SRP72, ZNF492, SF3B6, SMG1, PELP1, TAF6, LYRM4, AKIRIN2, SRP19, RPL17-C18orf32, ACTR8, ICE1, SNRNP25, ALYREF, SBDS, RACGAP1, SNAPC3,
MED4, PSMD13, KCTD10, INTS4, DDX47, WARS1, PLRG1, CHERP, RPL26, NAA50, RABGGTB, NPAT, SMG6, PDCD11, TARDBP, DDX55, HDAC3, OR1J1, POTEG, FBXO5, DHX16, CCDC174, GALP, NOB1, TTK,
UBAP1, SNIP1, TIPIN, TRRAP, PAXBP1, RPP21, HAUS4, ZNHIT2, HSPE1, ETFB, NOTCH2NLA, SPTSSA, RPL38, PHB1, INCENP, CCNK, RTF2, DHFR, SRBD1, GRPEL1, KRR1, CCT8, ACTR2, GTF2A2, RPL6,
KIF23, INTS2, TARS1, EPN3, NXF1, DDX19B, ANAPC1, TLN1, INTS1, TICRR, NAPG, TMED2, GGPS1, RIC1, TYMS, POLR2H, ABCF1, SRSF11, KCMF1, KRI1, ECT2, BUD23, GTPBP4, CWC27, CIAPIN1,
PSMD12, NRBP1, ACIN1, RRN3, ARRB1, H3C15, INTS7, ZBTB11, H2BC11, PPIL2, PELO, UBE2I, CDCA5, NFYC, SF3B2, NSA2, MOG, EIF3H, COPS8, EFR3A, POLR3K, MED17, EXOSC5, PNN, WDR74,
FGF10, NBEAL1, UTP3, CSTF3, ATP6V1H, POP5, ANKRD20A2P, RPTOR, WDR18, PSME1, RAD51, UPF2, METTL3, TMED8, PAF1, YY1, KAT8, NUP43, NOC4L, INTS8, WDR5, NUP214, UBA52, TUBGCP3, RIOK2,
STRN, DDX56, AQP7, RAC1, EIF2B1, PWP1, CDC73, NOP14, DDX24, FDPS, IFITM3, ILF3, GMPS, DSN1, PPP2CA, NOC3L, POLR1E, EIF4E, CSNK2B, TUBGCP4, USPL1, PPP6C, IFITM2, USP8, NUP98,
GTF2H1, GINS4, BRD4, SPOUT1, SLC39A5, PPP1R2, MCM5, RPSA, GOSR2, COPS4, CSTF1, NUP88, METTL16, YTHDC1, YPEL5, MCM7, UBE2M, GOLGA6A, HMGCR, NCKAP1, CDK11A, BDP1, HMGN2, DARS1, LRRC37A3,
VMP1, RFC5, HNRNPM, GTF2A1, PPIL1, URB1, DDX18, CIAO2B, PAM16, RNF4, PRKRA, CFL1, GTF2E1, POLR3D, OSGEP, AP2M1, NUP62, EEF1A1, PGD, PHAX, RPL30, YJU2B, PTPN11, NLE1, EIF4B,
ATF4, RGPD6, SMC3, EP400, ATP6V1D, LARS1, TPR, RBM17, GPS1, DMAP1, HYPK, PMPCB, SNUPN, MYRF, OR5K2, HAUS3, EPRS1, SKP2, SLC7A6OS, KAT5, RPP40, CHCHD1, RPL36AL, ERCC2, CRCP,
MED28, XRN2, TICAM2, EBNA1BP2, KANSL3, NOP2, GGTLC2, WDR25, TIMM10, THAP11, MAD2L2, URI1, ZNF236, PSMB1, TOMM22, CENPH, NAT10, FARSA, ZC3H8, NOL9, PGAM1, TMEM258, RTF1, ORC6, TBCB,
PTPA, MYH9, CPSF3, POLR3E, NAA15, TRIAP1, TMA16, NUP54, PFDN6, TMED7, HSPD1, MED26, IPO7, NOP16, ZFP90, SMG5, SPTLC2, RPL41, WDR77, NOP10, RCL1, TFIP11, PRPF40A, MCM6, MCM4,
SNRNP40, RBM42, WSCD2, NUP160, POLR1F, RMP64, CEP131, ZNF382, BRCA1, SEC61G, OR7D4, FAM32A, CCT5, CIAO1, RPAP3, EGFR, PKM, PYM1, NELFA, ADSL, PSMC4, EXOSC3, RBM19, GTF2E2, KIF18A,
DDX23, EIF4G1, SPDL1, PYROXD1, ROMO1, TUBB8, DDX6, TGS1, ITGB7, CCNB1, KRTAP5-7, RRS1, SURF6, KLC2, MARK2, NUP153, TPP2, PSMC2, AP2S1, RPS7, DYNC1I2, RNF14, EIF5A, SAE1, GET3,
CAP1, DDX19A, UTP18, CENPC, STRIP1, SDC1, KRT18, PPAN, ZBTB17, EIF2B5, RSL1D1, ELP6, CYFIP1, SQLE, CDC42, EEF2KMT, MYADM, METTL14, PFN1, RBAK-RBAKDN, GNL3, TAF1C, DIDO1, OR1D2, RPAP2,
SCAP, GUK1, MVD, RBM28, CCNH, NMD3, HNRNPL, TUBGCP5, AIRIM, PHB2, PAK1IP1, H3-3A, COG3, PPP1R15B, HNRNPU, NOL6, ZNF407, TOMM40, EIF5B, SUGP1, GMPPB, DDX27, HAUS8, CNN2, CLSPN,
CMTR1, EXOSC10, VPS18, SMNDC1, MKNK1, BARD1, AHCY, MFN2, HEATR1, LCE1C, KLF5, NHP2, HGS, WDR3, PSMD8, OR2T3, ZMAT5, RBBP4, GTF2H4, WDR12, PSMG4, UBE2L3, TOP1, CTPS1, DCTN6,
TUBGCP6, TERF2, PPIA, MCM3AP, CAMLG, ANAPC5, KNL1, TADA3, GTF3A, LINC03124, RANBP2, ST20, PPM1E, CDC40, SFSWAP, CWC25, ZSCAN20, MEPCE, GTF2F2, CHCHD4, TIMM44, KANSL1, MPHOSPH10, NOL11, POLR1H,
SMC4, CRIPTO, BRIX1, YARS2, PPP1R11, RIOK1, THOC1, LTV1, CCT2, RPL34, UTP11, SNRNP48, KCNC3, FMC1-LUC7L2, HSPE1-MOB4, FERMT2, PC, TSEN54, ZNF317, SETD1A, ENO1, PPY, GLE1, NUCLEOLIN, TBL3,
RAD52, MED21, PDE4DIP, SACM1L, ZNF254, NDOR1, TOP3A, PRMT5, WTAP, VPS51, U2SURP, IPO11, PTBP1, NOP53, PLEKHG3, DCTN5, CDK2, NUDC, SLC7A8, CHLSN, XRCC3, ELOB, WDR46, LSM5, FIP1L1,
SKP1, COPS2, PLA2G10, ZNG1B, HYOU1, ATP6V0D1, RPP30, MINDY2, SRP9, CHML, EXOC7, SYT1, SEM1, EEF1B2, MRPL21, TAF2, FAM86B1, MIS18BP1, RPN2, TNNT2, TUBA1C, RPF2, CINP, ARID2, MED18,
CCT7, ZNF442, NELFCD, MYO1H, PSD4, CACNB3, TOPBP1, EWSR1, SIN3A, SPATA31A6, BUB1, DDX46, ATP5F1D, EXOSC9, ORC1, CPSF6, NBPF3, INS, OR4S1, SRSF6, HLA-C, CDK6, ASB4, RNF20, CTR9,
CHMP5, MRTO4, ACO2, RAD9A, DNAJC8, EIF2S2, ISG20L2, IFT70A, MIS12, AGAP6, BTBD9, TUBA1A, RBM33, SEH1L, BRK1, IPO13, TAF8, ALG14, ZBTB35, TRAIP, H2BC13, CHGA, CENATAC, CHMP4B, ZNF335,
RPP14, DHX33, ZNF468, SPCS2, ZNG1C, RRP7A, MNAT1, SNAP23, NSMCE3, PIK3C3, NOL12, ZPR1, PI4KB, PPP4C, H2BC14, UFM1, WDR26, TACC3, TPT1, ASNS, MOCS3, RICTOR, OR2M3, GARS1, CCDC86,
ARPC4, RBBP5, YAE1, UBE2D3, PDAP1, POGZ, DDX51, VPS33A, GTF3C2, SRRM1, ELP3, TMEM184A, CHMP7, RBM48, HMGB1, NOS1AP, PPP2R1A, CCDC78, DDX20, RFT1, RBX1, HOXD13, LENG8, OR6F1, H2BC4,
SRFBP1, FAF2, DSCR4, WBP1L, GET1, CENPS, 729574, ARFRP1, NUP155, RPL7L1, PDCD6, PPIE, RAD51D, IGSF5, SEC16A, SYT15, DDX39B, CXXC1, BCLAF1, RNPS1, PSMG3, CDRT15P3, NOPCHAP1, CXCL14, ESF1,
SRSF10, PARD6B, UBA2, GAB2, ELP5, PLK4, OTOP1, MAU2, YBX1, SCAF1, CRTC2, SPTLC1, RPF1, NSL1, ABCG1, AGAP5, EXOC8, ARGFX, NCAPG2, PPAT, GSDMA, MRGBP, ZNF692, EFL1, GPX4,
UNC50, ZFP69B, DDOST, EXOSC7, TRPV3, EGLN2, DLG1, SNF8, PRLR, USP39, LSP1, TAF12, DPY19L2, CFD, EMC3, TEX10, DHX9, ATP5MF, COL11A2, IYD, POLR3C, CEP68, CTNNBL1, ALG1L1P, AATF,
BAP1, POU5F1B, SRPRA, H2BC6, OR7A17, CPNE7, TOR2A, XPO5, RARS1, MMS19, NAA25, TIMM29, NCAPH, ZNF574, BOP1, OR8D1, TAMM41, NAA20, ACSL3, COG4, RFC1, FAM133B, CTAGE9, AIDA, GRAMD1A,
KLHL11, DEK, TUBB3, ATP5F1E, ZNHIT3, SPRTN, CFDP1, ZCCHC9, USF2, RTEL1, OGFR, RTCB, RAD51C, DBF4, NOL7, CCDC59, MANF, AAMP, RAB10, LARP4, CUL3, PTMA, TSFM, MED9, TUSC3,
ARMC7, LST1, DDX11, IGSF3, WDHD1, GSTT2B, POLD2, NCAPD2, OSTC, RNF5, PCID2, ATL2, RRP15, SARNP, GOLGA6L1, ATP5F1B, PABPN1L, GLTPD2, PHF12, PPA1, DCTN3, RPL28, OR4F4, XRCC5, KANSL2,
ODAD1, BTF3L4, NELFE, UTP6, TTI1, EMC7, RFFL, UBE2H, RPL13A, RPS10, STARD7, CHMP1A, SGF29, MRPS21, TAF10, SNRPB2, RGP1, AFG2B, HCRTR1, SOS1, ATP6V1C1, TOE1, GYS1, TMEM130, H3C13,
ARHGEF7, TFDP1, RRP1, MED20, OR1E2, OR7A10, TNNT1, TIGD1, NDUFS5, MED27, LURAP1L, ZNF676, RUMY2, TRAF2, SDHAF2, AAAS, SDHC, TIMM23, CMPK1, RINT1, TOMM20, NOL8, NSRP1, UBXN4, STAT5A,
REV3L, ZNHIT6, NUBP1, MBTPS1, LINC03040, COG1, FOXD4L6, CYCS, ZBTB4, PPP1R7, RAD17, ZNF253, NUMBL, KRT8, TMED10, MYBL2, LRRC37B, PRRC2A, CBX1, TRIP6, PLEKHN1, ACHE, RAB11A, DCTN2, ABHD11,
RAB7A, CCDC9, EEF1G, RFC4, PXN, GEMIN4, ARID3A, OR4E2, ARPC3, PRPF18, HIRA, MAEA, USH1G, IDI2, NOP9, ACTR10, SLC35G3, C9orf78, ERVW-1, CEBPZ, TSC22D2, ACTR6, DENR, SETD2, NMT1,
SMAGP, GGT1, HNRNPH1, H2BC18, TSEN2, NPB, HGF, CCAR1, CDH1, MCM3, HMGA1, NUP107, LSG1, DHX36, SPDYE1, PRSS50, UPF3A, FKBP3, DYNLL1, EIF4G2, RMI1, SLC35G6, COPE, CDAN1, CPOX,
DROSHA, NAE1, DNM2, CHTOP, ECT2L, SERBP1, GTF2H2C, OR1J4, ZWINT, TIMM13, CUL1, CEP43, MRPL45, CRKL, NUDT4, ASF1B, TCERG1, ALX3, DNTTIP2, INTS14, GCN1, WDR24, TAF6L, OR10Z1, ZNF687,
OR2T5, OR4C6, SMARCE1, SMUG1, AFG2A, ACTR3, SLC22A25, TIMM9, ZFC3H1, STON1-GTF2A1L, MRPL49, UTP23, CENPE, MZT1, PTK2, POTEI, ZBTB7A, C19orf25, GPX5, ABT1, YAF2, MRPL27, KIFC2, SRCAP, SLC16A5,
COX5A, PTAR1, GPR61, C1QTNF4, RPRD2, LETM1, SDHD, USP37, VMA22, PGS1, SDAD1, PPP1CA, HSP90B1, FBXO11, INTS15, PPIAL4G, GAR1, YTHDF2, GOLGA8K
